CPC006 AGS 6H-chemistry 1735-44.4
Homo sapiens, Enrichr library LINCS L1000 Chem Pert

Set type: genes differentially expressed after treatment with a drug or compound
Resource: https://clue.io/

Up-regulated or higher (88):
XK, INF2, RPS6KB1, NPRL3, ARID4B, LAMB3, NBR1, NOP16, MTF1, PHKA1, IER3IP1, JMJD7, KDM4A, HSPA1L, ZKSCAN4, TBC1D1, HNRNPD, PPFIBP2, DPT, CDH3, CHMP3, POU4F2, AFF1, KIAA0894, USP15,
LMO4, ATN1, LIMK1, TNFRSF11B, PPIA, ULK2, TJAP1, CCNC, CRYGC, MT1G, HUNK, CD44, IL13RA1, IL17RC, PPP1R14B, NCR3, B9D2, CDC20, DKFZP434A062, BTF3P11, ATP2A3, P2RY2, MAP2K2, CSK, MARS1,
TAPBPL, ENTREP3, CPSF7, GRK6, HNRNPA3, TANK, HUS1, ITGA2B, PKP3, DUSP6, DTX2, IFNGR1, GRIK1, MEIS3P1, LSM14A, TGFBR2, UBR7, IGHM, LDB3, CHML, INTS9, PRPF4, LPAL2, FOXM1, EPOR,
ZNF395, MTMR7, FBXO9, DTL, ABCF2, IGLL1, CDHR1, CTTN, COPS8, TANC2, DNMT3A, NRP1, IQCH

Down-regulated or lower (56):
ACO2, ACTB, ADGRB3, ADGRL4, AKR1C1, ALDH9A1, ALDOA, AMZ2, ATP4A, ATP5F1D, ATP9A, BTC, CCL18, CCL5, CCNB1, CCND3, CENPS, CLEC1B, COA3, CSGALNACT2, CYLD, DENR, DKK3, EHMT1, ENO1,
ENPP1, EPHA3, ERVMER34-1, FAM215A, FBLN1, FJX1, FOS, GABRA4, GINS2, GNAI3, GTPBP4, IKBKE, ITGB3, JADE2, NALF2, NHLRC2, POLR1HASP, RMC1, SLC1A4, TARBP1, ZNF783, ZNF79, ZNF839, ZNHIT2, ZNHIT3,
ZNHIT6, ZP2, ZSCAN12, ZSCAN16, ZYX, ZZEF1
